BRD-K68185022_Ursolic Acid_LOVO_6.0_h_70.07_um
Homo sapiens, Harmonizome dataset LINCS L1000 CMAP Signatures of Differentially Expressed Genes for Small Molecules

Set type: small molecule perturbation
Association: gene-small molecule associations by differential expression of gene following small molecule perturbation
Measurement: gene expression by L1000 assay

Increased expression (115):
1060P11.3, ADRB2, AKR1C3, ANXA1, ANXA10, ARHGEF2, ARMCX1, ASNS, ATF4, BHLHE41, CA2, CCND2, CD36, CD9, CIRBP, CLDN18, COX7A1, CPA3, CREB3L2, CTSE, CTSS, CX3CL1, CXCL2, CXCL3, CXCL8,
DAPK1, DDIT3, DDIT4, DEPP1, DEPTOR, DNAJB9, DOK5, EIF5A, EVI2A, FADS2, FBN1, FBN2, FHL2, FN1, FNDC3B, FOSL2, GFPT1, GNAS, HBP1, HERPUD1, HMGCS1, HSD17B2, IER3, IFRD1, IPO13,
JAG1, JUN, KLF6, KLF9, KLHL24, KRT14, KRT20, KRT7, LYZ, MAFF, MAN2A1, MAP1LC3B, MCTP1, MFAP5, MPO, MT1G, MTHFD2, MXI1, NEAT1, NFKBIA, NR1D2, NTRK2, NUPR1, OPTN, PAPSS2,
PDGFC, PEG3, PHYH, PLAAT3, PNRC1, PPOX, PPP1R9A, PTGER4, PTX3, QKI, RELB, RGCC, RGS1, RHAG, SAMSN1, SAT1, SCGB1D2, SCGB2A2, SERPINA1, SLC6A8, SOX9, SPINK1, SPINK4, SQOR, SQSTM1,
SRGN, SULF1, TGFBR3, THBS1, THBS2, TLR4, TNFAIP3, TNFAIP6, TNIP1, TRPS1, VCAN, VIM, VTCN1, WIPI1, XIST

Decreased expression (75):
ACTG2, ACTN1, ADGRE5, ADGRG2, AQP3, BASP1, BPIFA1, C1R, CBR1, CCND1, CD79A, CDC42, CES1, CLU, CP, CSK, FABP7, FUS, GRWD1, GZMA, HP, HSD17B10, HSPB8, IFITM1, IFITM2,
IGKV1-5, JPT2, KRT10, LDLRAP1, LEF1, LY75, MAP3K4, MPZL1, MSRB1, MYCBP, MYO1B, NAAA, NELL2, NETO2, NR2F2, NRN1, OPN3, P2RX5, PAICS, PAX5, PDLIM2, PGK1, PHB1, POLE2, PPL,
PRF1, PTDSS1, RANBP6, RASGRP1, RPS6KA1, S100A8, SDC2, SEMA4C, SEPTIN6, SERPINB3, SERPING1, SLPI, SMARCD2, SMYD2, SNX11, SORBS2, SORD, SRSF7, STAT3, TENT5A, TGM2, TMPO, TRIM14, TUBB, USP7
